# CPC010 PC3 6H-BRD-K78385490-10.0

Organism: Homo sapiens
Source: Enrichr library LINCS L1000 Chem Pert
Set type: genes differentially expressed after treatment with a drug or compound
Resource: https://clue.io/

Up-regulated or higher (48):
ABCA4 ACTL7A ADAMTS8 ADCK2 ADH5 AKT1 ALDH18A1 ANO10 AP2S1 APC2 APOE ARMC1 BIRC2 C11orf71 CASP1 CCDC59 CCL25 CDKN2D CEP72 CEP76 CILP CRY2 DCAF11 DPYSL4 DTL
ERG28 FAIM FBXL12 FLJ42627 GMFB GNAT1 GRN GTF2H3 JPT2 KIF5C MNAT1 NFATC3 NKAPD1 NOSIP NPHP4 PAX4 PLCE1 PRCP PTK2B TLCD3A TRIM13 UBE2C UBQLN2

Down-regulated or lower (33):
- ALDH9A1 (aldehyde dehydrogenase 9 family member A1)
- AMACR (alpha-methylacyl-CoA racemase)
- ARID3B (AT-rich interaction domain 3B)
- ARIH2 (ariadne RBR E3 ubiquitin protein ligase 2)
- BCAT1 (branched chain amino acid transaminase 1)
- BHLHE40 (basic helix-loop-helix family member e40)
- CCL19 (C-C motif chemokine ligand 19)
- CCL8 (C-C motif chemokine ligand 8)
- CD86 (CD86 molecule)
- CDC42 (cell division cycle 42)
- CLEC1B (C-type lectin domain family 1 member B)
- CNIH1 (cornichon family member 1)
- DDX3X (DEAD-box helicase 3 X-linked)
- EGFR (epidermal growth factor receptor)
- FBLN2 (fibulin 2)
- FMO5 (flavin containing dimethylaniline monoxygenase 5)
- GOSR1 (golgi SNAP receptor complex member 1)
- LPGAT1 (lysophosphatidylglycerol acyltransferase 1)
- LSR (lipolysis stimulated lipoprotein receptor)
- MAPKAPK2 (MAPK activated protein kinase 2)
- ODR4 (odr-4 GPCR localization factor homolog)
- OR7C1 (olfactory receptor family 7 subfamily C member 1)
- P4HA2 (prolyl 4-hydroxylase subunit alpha 2)
- PGRMC1 (progesterone receptor membrane component 1)
- PHGDH (phosphoglycerate dehydrogenase)
- PROM1 (prominin 1)
- SEC61A2 (SEC61 translocon subunit alpha 2)
- SNTB2 (syntrophin beta 2)
- STAT5B (signal transducer and activator of transcription 5B)
- SZRD1 (SUZ RNA binding domain containing 1)
- TUBB6 (tubulin beta 6 class V)
- ZNF365 (zinc finger protein 365)
- ZSCAN18 (zinc finger and SCAN domain containing 18)
